Organism: Homo sapiens
Source: Enrichr library LINCS L1000 Chem Pert
Set type: genes differentially expressed after treatment with a drug or compound
Resource: https://clue.io/

Up-regulated or higher (18):
ACTN1, BEX1, C1orf54, CYCS, DYNLT3, FADS1, FN1, MANSC1, MAP2K5, MAP7, PCBP2, PON2, RAB13, SCD, SQOR, SYT1, TPD52L1, ZFP36L2

Down-regulated or lower (32):
- ADIRF (adipogenesis regulatory factor)
- ALDOA (aldolase, fructose-bisphosphate A)
- ANO1 (anoctamin 1)
- APOBEC3A (apolipoprotein B mRNA editing enzyme catalytic subunit 3A)
- BPHL (biphenyl hydrolase like)
- CAVIN1 (caveolae associated protein 1)
- CHIC2 (cysteine rich hydrophobic domain 2)
- COL6A1 (collagen type VI alpha 1 chain)
- DSG2 (desmoglein 2)
- EFHD1 (EF-hand domain family member D1)
- ENPP2 (ectonucleotide pyrophosphatase/phosphodiesterase 2)
- GSTA1 (glutathione S-transferase alpha 1)
- HBB (hemoglobin subunit beta)
- HCAR3 (hydroxycarboxylic acid receptor 3)
- HERC5 (HECT and RLD domain containing E3 ubiquitin protein ligase 5)
- HLA-DRA (major histocompatibility complex, class II, DR alpha)
- HLA-DRB1 (major histocompatibility complex, class II, DR beta 1)
- IFI16 (interferon gamma inducible protein 16)
- IFI30 (IFI30 lysosomal thiol reductase)
- IGFBP3 (insulin like growth factor binding protein 3)
- IGHM (immunoglobulin heavy constant mu)
- IGL (immunoglobulin lambda locus)
- JCHAIN (joining chain of multimeric IgA and IgM)
- KRT15 (keratin 15)
- LTF (lactotransferrin)
- MAGEA3 (MAGE family member A3)
- PFN2 (profilin 2)
- PODXL (podocalyxin like)
- PTX3 (pentraxin 3)
- SNAI2 (snail family transcriptional repressor 2)
- TACSTD2 (tumor associated calcium signal transducer 2)
- TUBB2A (tubulin beta 2A class IIa)

Gene set: LJP009 PC3 24H-BI-2536-0.37
